NSD2 (DataSet_03_303)
Homo sapiens, KnockTF

Method: differential expression after knockdown or knockout of a transcription factor or cofactor; direction is not given

Most changed genes, in the source's order (500):
DDIT4, INHBE, HSPA1B, HSPA1A, CHAC1, ULBP1, TUBB2B, GDF15, ADM2, DDIT3, EGR1, TXNIP, PHGDH, ARRDC4, SESN2, COLGALT2, ASNS, HECW2, DNAJB1, JUN, STC2, CEBPG, PCK2, TNFAIP3, PPP1R15A,
LOC442028, PSAT1, ITGA5, TRIB3, ACSM3, SLC38A2, TM6SF1, MTHFD2, GADD45A, CEBPB, DAB2, RBPMS2, SOCS2, SLC7A11, KLF9, LRRC8D, ST6GALNAC1, MARCKS, SLC3A2, H4C14, CARS1, CYP26B1, NKD2, PPM1M, ZNF311,
NCOA7, PIM1, HES1, SH2B3, MBNL2, SEL1L3, TUFT1, ACVR1, CTH, PDIK1L, KLF6, H2BC21, SLC7A5, RHBDD2, FAM24B, SLC2A3, WARS1, IGFBP4, H1-10, CFAP161, PNPLA1, TNFRSF1A, NBEAP1, S100P, FCGR2A,
KLHL24, BTG1, UBALD2, SNHG32, POLR2L, GPT2, AQP10, H3C4, PMAIP1, CDKN1A, H2AC25, ATF5, NUDT18, ODAD4, CCNB1IP1, OSBPL10, H2AC6, SACK1D, INSIG1, MTHFR, DMTF1, HRK, AARS1, ZNF442, ARID5B,
PACSIN2, SLC38A1, H4C8, HBBP1, HNRNPA0, LMO4, COL15A1, BAGE5, SLC1A5, NIBAN1, IL20RB, SLC6A9, TUBE1, H2BC15, HSPA5, ANTXR2, ZNF252P-AS1, ANXA1, ATF4, AUNIP, BMP2K, G0S2, ZNF671, GTPBP2, CCDC174,
C4orf33, ISL2, YEATS4, TIMM21, VMP1, DHDH, EIF1, ZNF627, IFRD1, ZMYM5, CCPG1, UBA6-DT, IRAG2, H2AC11, PNO1, ZNF175, NFYC, SFMBT2, ADPRM, TFRC, HBP1, PLAT, ZNF121, GPAT3, LDLR,
YPEL5, ZNF273, ZNF700, ZNF283, ZNF433, TDO2, CBX4, IDH1, SLC7A1, SERINC1, GRPEL2, JUNB, WHR1, SH2D1B, GGNBP2, NDRG1, HOXB2, ANKRD20A1, FBXL13, CALB2, AKNA, LINC02897, WWP2, SPRED1, ACAD11,
MARS1, VPS37D, RP9, GARS1, NFXL1, TRIM68, EEF1A2, CFLAR, SCYL3, ZNF558, PHF21A, NET1, ZFP90, ZFP69B, MED30, LPXN, CBR4, PSPH, H2AJ, SEPSECS, BCL6, ANKRA2, ZEB2, SH3GL3, SMOX,
SLC16A9, SYTL4, GATAD1, PDE4D, ZCCHC8, PRDM7, CHIC2, CUEDC1, FHL3, ZNF548, VCX, RDH13, NEFH, IFNGR1, LIMA1, CD69, CCDC144NL, STOML1, ZC3H8, SGPL1, OARD1, H2AC18, CD55, PARP16, SPRY4,
RAB27A, CA11, GIT2, CCDC28A, RIPK2, SMYD3, VAMP2, RASSF1, HSPA8, ETS1, FUT1, SNORD100, LAMC1, TNFRSF10B, KLHDC2, HBD, HHEX, ZNF181, ZNF227, PRPH, TDRD5, ELAPOR2, BBS12, SLC1A4, CLIC4,
ST3GAL4, ZNF792, SARS1, PRR3, ALKBH8, TLK2, FBXL16, NFIL3, CFH, APBB3, PMP22, SEMA4D, ITFG2, DNASE2, COBLL1, NPC1, THAP6, HCST, SETDB2, CASZ1, FILIP1L, MAP1LC3B, ZC3HAV1, DDX59, MTARC2,
TFDP2, ZFP37, ITGB5, PEX11G, SMAD7, FASTKD5, SLC30A3, CNTRL, CXCL8, IMPA1, LINC00921, DUSP16, NLRX1, PRG2, ZNF426, GRAP2, LEPROTL1, AHSP, ASS1, ZNF45, HCG27, USP33, NUP62CL, BEX2, YES1,
DHTKD1, UPF3B, INTU, ANKRD11, H2AC20, ACSL1, CAMK2N1, PALLD, PELI2, SNORD56, DCTN4, ZSWIM4, MFSD6, CITED2, TWIST1, PNPLA8, FANCE, CDKN2AIP, EAF1, LOC374443, ZNF319, PLIN2, ANXA2R, BCL3, GAB2,
BRSK1, SNHG11, HEY2, FOXO3, CPT2, CD36, RMI1, IKZF4, JMJD1C, HBB, ACKR3, SMG5, ALDH1A1, TERF1, PRELID3A, KCNG1, KLF2, ZNF383, LOC400657, FSTL5, ZNF467, BKGD, PAX6, FBXL20, SDE2,
ELF1, IFT43, ZNF260, NUDT13, ANGPT1, NRCAM, TMEM79, CMYA5, ITPRIP, CALCOCO2, ZSCAN9, GET1, FOS, BORA, RNF44, TRIOBP, UBE2H, MISO1, SNORD48, CMTM6, ZMIZ1, LRIG2, ZNF529, ZNF211, NDC80,
CEP135, ZNF280C, NOSTRIN, ZNF20, WDR25, CISH, CDKN1B, RASGRP1, PIK3C2B, ZNF431, ATF7IP2, FAM234A, LOC643201, PMM1, SAMSN1, ANO6, PTPRH, ARHGEF16, RSL24D1, RAB3GAP1, RWDD2B, KCNMB3, BMP7, KDM5B, C1orf74,
WDFY2, SNX5, GYPB, FOXN2, GCAT, CLCNKA, DBNDD2, YARS1, SCYL2, HSPE1, INTS6, ARL5B, DCP1A, TMEM209, EDEM1, TES, MT1F, LETMD1, TAPT1-AS1, TMEM116, PHB1, CBL, WDR33, ZNF821, FAM86C1P,
ZNF501, DDX3X, DDX17, C5orf34, ASAP3, AIRIM, TUBB4B, VPS37A, HES4, MTMR6, CEP44, TRIM38, HELZ2, MYB, TMBIM1, H2BC5, ZNF215, RAB2B, JDP2, GABARAPL1, KLHL21, CLP1, UNC5B, S100A4, CIMAP1D,
ACSL4, NSUN4, BBS4, ZFAND1, TP53TG3, ZNF429, CTDSP2, DCLRE1A, MKRN2, IRF2BPL, CSRNP2, PEA15, TF, ARK2C, NPAS1, ZNF322, RAB33B, PAPLN, NFE2L2, TSC22D2, E2F2, SECISBP2, YPEL2, ULK1, ZNF484,
ARID4A, ATOSA, IRAK2, TMEM177, C1orf50, SLC35E3, NCK1, SMAGP, FAM131A, COA4, ARHGEF6, SMAD6, CNOT8, ZBTB21, DNAL4, SNX16, TSC22D1, PPP3CA-DT, SLC39A14, PTGDR2, CXorf38, SNORD30, ANKRD10, SOX13, SCG2
